Gene set: VU0152100
Species: Homo sapiens
Database: Enrichr library Proteomics Drug Atlas 2023
Set type: proteins whose abundance changes after treatment with a compound
Resource: https://www.nature.com/articles/s41587-022-01539-0

Up-regulated or higher (146):
- ALDH1L1 (aldehyde dehydrogenase 1 family member L1)
- ARHGAP45 (Rho GTPase activating protein 45)
- ARHGEF10L (Rho guanine nucleotide exchange factor 10 like)
- ARID3A (AT-rich interaction domain 3A)
- ARMC7 (armadillo repeat containing 7)
- ASB1 (ankyrin repeat and SOCS box containing 1)
- AUNIP (aurora kinase A and ninein interacting protein)
- AXIN2 (axin 2)
- BAIAP2 (BAR/IMD domain containing adaptor protein 2)
- BLOC1S3 (biogenesis of lysosomal organelles complex 1 subunit 3)
- BMPR1A (bone morphogenetic protein receptor type 1A)
- BSG (basigin (Ok blood group))
- CC2D2A (coiled-coil and C2 domain containing 2A)
- CCDC14 (coiled-coil domain containing 14)
- CCDC91 (coiled-coil domain containing 91)
- CCDC97 (coiled-coil domain containing 97)
- CCNA1 (cyclin A1)
- CD320 (CD320 molecule)
- CDC34 (cell division cycle 34, ubiquitin conjugating enzyme)
- CENPP (centromere protein P)
- CFAP97 (cilia and flagella associated protein 97)
- CLCN2 (chloride voltage-gated channel 2)
- CLNS1A (chloride nucleotide-sensitive channel 1A)
- CLTA (clathrin light chain A)
- COA5 (cytochrome c oxidase assembly factor 5)
- COL17A1 (collagen type XVII alpha 1 chain)
- COPZ1 (coat protein complex I subunit zeta 1)
- COX7A2L (cytochrome c oxidase subunit 7A2 like)
- CTNND2 (catenin delta 2)
- CYP24A1 (cytochrome P450 family 24 subfamily A member 1)
- DCLRE1A (DNA cross-link repair 1A)
- DDTL (D-dopachrome tautomerase like)
- DEAF1 (DEAF1 transcription factor)
- DIXDC1 (DIX domain containing 1)
- DMTF1 (cyclin D binding myb like transcription factor 1)
- DNLZ (DNL-type zinc finger)
- DOHH (deoxyhypusine hydroxylase)
- DTNA (dystrobrevin alpha)
- E2F7 (E2F transcription factor 7)
- EIF3K (eukaryotic translation initiation factor 3 subunit K)
- ELOC (elongin C)
- ERICH5 (glutamate rich 5)
- ESAM (endothelial cell adhesion molecule)
- ESCO1 (establishment of sister chromatid cohesion N-acetyltransferase 1)
- FAM110A (family with sequence similarity 110 member A)
- FAM171A1 (family with sequence similarity 171 member A1)
- FAM241B (family with sequence similarity 241 member B)
- FDFT1 (farnesyl-diphosphate farnesyltransferase 1)
- FEZ2 (fasciculation and elongation protein zeta 2)
- FRS2 (fibroblast growth factor receptor substrate 2)
- GLCCI1 (glucocorticoid induced 1)
- GLI2 (GLI family zinc finger 2)
- GNG5 (G protein subunit gamma 5)
- GON7 (GON7 subunit of KEOPS complex)
- GPD1 (glycerol-3-phosphate dehydrogenase 1)
- GTF2A1 (general transcription factor IIA subunit 1)
- GTF3C6 (general transcription factor IIIC subunit 6)
- GUCD1 (guanylyl cyclase domain containing 1)
- HAUS1 (HAUS augmin like complex subunit 1)
- HAUS7 (HAUS augmin like complex subunit 7)
- HFE (homeostatic iron regulator)
- HGH1 (HGH1 cochaperone)
- HMMR (hyaluronan mediated motility receptor)
- HNRNPA1 (heterogeneous nuclear ribonucleoprotein A1)
- HYLS1 (HYLS1 centriolar and ciliogenesis associated)
- IFITM3 (interferon induced transmembrane protein 3)
- KHK (ketohexokinase)
- KIAA0232 (KIAA0232)
- KLHL9 (kelch like family member 9)
- KLK10 (kallikrein related peptidase 10)
- LAMTOR1 (late endosomal/lysosomal adaptor, MAPK and MTOR activator 1)
- LYRM2 (LYR motif containing 2)
- MAML1 (mastermind like transcriptional coactivator 1)
- MAP3K20 (mitogen-activated protein kinase kinase kinase 20)
- MED30 (mediator complex subunit 30)
- MED8 (mediator complex subunit 8)
- METTL25 (methyltransferase like 25)
- MINDY4 (MINDY lysine 48 deubiquitinase 4)
- MNT (MAX network transcriptional repressor)
- MRFAP1 (Morf4 family associated protein 1)
- NAT9 (N-acetyltransferase 9)
- NCOA1 (nuclear receptor coactivator 1)
- NDFIP1 (Nedd4 family interacting protein 1)
- NFE2L3 (NFE2 like bZIP transcription factor 3)
- PCNX1 (pecanex 1)
- PDE7A (phosphodiesterase 7A)
- PET100 (PET100 cytochrome c oxidase chaperone)
- PHF20 (PHD finger protein 20)
- PIEZO2 (piezo type mechanosensitive ion channel component 2)
- PLA2G12A (phospholipase A2 group XIIA)
- PLEKHB2 (pleckstrin homology domain containing B2)
- PMS2 (PMS1 homolog 2, mismatch repair system component)
- POLE4 (DNA polymerase epsilon 4, accessory subunit)
- POLH (DNA polymerase eta)
- PRSS8 (serine protease 8)
- PRXL2C (peroxiredoxin like 2C)
- PSMD4 (proteasome 26S subunit ubiquitin receptor, non-ATPase 4)
- PSMG4 (proteasome assembly chaperone 4)
- PTPRU (protein tyrosine phosphatase receptor type U)
- RAB11A (RAB11A, member RAS oncogene family)
- RAB11FIP4 (RAB11 family interacting protein 4)
- RANBP17 (RAN binding protein 17)
- RARG (retinoic acid receptor gamma)
- RASSF3 (Ras association domain family member 3)
- RFX2 (regulatory factor X2)
- RIOX1 (ribosomal oxygenase 1)
- RNASEH2C (ribonuclease H2 subunit C)
- RPE (ribulose-5-phosphate-3-epimerase)
- RPL30 (ribosomal protein L30)
- RPL37A (ribosomal protein L37a)
- SAMD4A (sterile alpha motif domain containing 4A)
- SCLT1 (sodium channel and clathrin linker 1)
- SESN2 (sestrin 2)
- SGMS2 (sphingomyelin synthase 2)
- SIPA1L2 (signal induced proliferation associated 1 like 2)
- SIRT3 (sirtuin 3)
- SLC1A3 (solute carrier family 1 member 3)
- SLC31A1 (solute carrier family 31 member 1)
- SLC3A2 (solute carrier family 3 member 2)
- SMG9 (SMG9 nonsense mediated mRNA decay factor)
- SNRPD1 (small nuclear ribonucleoprotein D1 polypeptide)
- SOAT1 (sterol O-acyltransferase 1)
- SP100 (SP100 nuclear body protein)
- SPCS1 (signal peptidase complex subunit 1)
- SRXN1 (sulfiredoxin 1)
- SS18L1 (SS18L1 subunit of BAF chromatin remodeling complex)
- STK17A (serine/threonine kinase 17a)
- TBC1D25 (TBC1 domain family member 25)
- TMEM128 (transmembrane protein 128)
- TNFRSF21 (TNF receptor superfamily member 21)
- TP73 (tumor protein p73)
- TPK1 (thiamin pyrophosphokinase 1)
- TRAK2 (trafficking kinesin protein 2)
- TRAPPC2 (trafficking protein particle complex subunit 2)
- TSPAN4 (tetraspanin 4)
- TSPAN9 (tetraspanin 9)
- UNC13D (unc-13 homolog D)
- USP37 (ubiquitin specific peptidase 37)
- USP53 (ubiquitin specific peptidase 53)
- ZFAND3 (zinc finger AN1-type containing 3)
- ZMAT3 (zinc finger matrin-type 3)
- ZNF526 (zinc finger protein 526)
- ZSCAN31 (zinc finger and SCAN domain containing 31)
- ZSWIM9 (zinc finger SWIM-type containing 9)
- ZWINT (ZW10 interacting kinetochore protein)
- ZXDC (ZXD family zinc finger C)

Down-regulated or lower (147):
ABCC3, ABRACL, ADCY9, ADGRF1, ALDH1A3, ANKRD36C, ARG2, ARL6IP4, ATL1, B2M, BAIAP3, BDH2, BHLHA15, CACNB3, CASP10, CCDC150, CCNQ, CCPG1, CCSAP, CDC42EP2, CDKN1A, CELSR1, CENPU, CERS4, CHKB,
CHRD, CLSTN3, CNNM1, COBL, COL14A1, COL6A3, CORO2B, COX19, CPNE5, CRCP, CREB3L2, CUX1, CYP1A1, CYP4F11, DNAH6, EDEM2, EGR1, ELK1, ELK3, ERCC6, FABP6, FAM110C, FAU, FBXW8, GALNT5,
GAS6, GIGYF1, GREB1, H1-0, HAL, HDAC5, HEXIM2, HMGA2, HMGN4, HNRNPU, ICAM5, IGFBP3, INAVA, IPMK, IQCE, ITPKB, JMJD8, JUN, KANK3, KCNAB2, KDELR3, KLHL29, KMT2B, KMT5B, KSR2,
LAMA3, LRP10, MAN2C1, MAP3K11, MBOAT1, MGAT4B, MIGA2, NECAB3, NKAP, NLGN2, NPHP3, NR1D1, NUDT18, OAF, P2RX4, PCMTD1, PCSK5, PDCD7, PEF1, PLEC, PPM1L, PPP1R15A, PPP1R16A, PSMC1, PWWP2B,
RASSF2, RBL2, RGL3, RGPD2, RNF139, RNF170, RNPEPL1, SERAC1, SERPINE1, SIDT2, SLC12A4, SLC19A2, SLC38A7, SLC41A1, SLC6A6, SMO, SNCA, SNX25, SPTA1, TCEA2, TCHP, TFR2, TMEM179B, TMEM184C, TMEM263,
TMEM62, TMOD1, TMSB10, TNNI3, TPST2, TTC9, TUBAL3, VWA5B2, WDR25, WIPI1, XRCC5, YAF2, ZBED6, ZBTB12, ZNF184, ZNF503, ZNF654, ZNF689, ZNF8, ZNF808, ZNF888, ZUP1
